Set: Ubiquitinated Insoluble Proteins In The Brains Of Q175 Mice PMID31138642
Species: Mus musculus
Database: Enrichr library HDSigDB Mouse 2021
Study: PMID:31138642
Set type: gene signatures collected for Huntington's disease research
Resource: https://www.hdinhd.org/

Genes (29):
Aak1, Cavin1, Cfap263, Cldn10, Cryab, Ctnna2, Dnaja1, Dusp15, Epn2, Fus, Gna11, Hspa8, Itm2b, Kmt2d, Macf1, Mink1, Mprip, Myo5a, Nefh, Nefl, Pafah1b1, Pura, Sgta, Slc12a2, Smarca2,
Sptbn1, Tardbp, Ubqln2, Vamp7
